Gene set: BRD-K01780082
Species: Homo sapiens
Database: Harmonizome dataset LINCS L1000 CMAP Chemical Perturbation Consensus Signatures
Set type: small molecule perturbation
Association: gene-small molecule associations by differential expression of gene following small molecule perturbation
Measurement: gene expression by L1000 assay

Increased expression (14):
- IL17RB (interleukin 17 receptor B)
- MAP1A (microtubule associated protein 1A)
- PDE7B (phosphodiesterase 7B)
- SLC24A2 (solute carrier family 24 member 2)
- ATP6V1D (ATPase H+ transporting V1 subunit D)
- CHN1 (chimerin 1)
- MXRA8 (matrix remodeling associated 8)
- SLC22A13 (solute carrier family 22 member 13)
- SLC5A6 (solute carrier family 5 member 6)
- GRB7 (growth factor receptor bound protein 7)
- FAM110B (family with sequence similarity 110 member B)
- FGF1 (fibroblast growth factor 1)
- SLC26A4 (solute carrier family 26 member 4)
- PLAAT3 (phospholipase A and acyltransferase 3)

Decreased expression (15):
PLA2G4A, DNAJB6, NGRN, RPS4Y1, FXYD3, SLC39A8, RARS2, ERBB2, EOGT, TCF21, CEACAM6, ADH1C, CCL15, VIPR1, SLC66A3
